Gene list: Body bmi binary obesity index, PMC4375971 (Table2)
Species: Homo sapiens
Database: Enrichr library Table Mining of CRISPR Studies
Study: PMC4375971
Set type: hits from tables of published CRISPR screens

Genes (93):
KCTD15 POC5 CALCR LEPR TCF7L2 KCNMA1 NPC1 QPCTL RALYL HOXB5 RASA2 HHIP MAF PACS1 LRP1B FANCL ZZZ3 CLIP1 ADCY9 PCSK1 GP2 ASB4 TFAP2B FTO PMS2P11
GRP ELAVL4 STXBP6 MIR548A2 TAL1 NTRK2 HMGA1 RPL27A LMX1B HS6ST3 TMEM160 KCNK3 LPIN2 BDNF HNF4G OLFM4 GNPDA2 MTIF3 CCDC171 GBE1 MAP2K5 GIPR NLRC3 ETS2 CDKAL1
PRKCH TLR4 ZBTB10 SEC16B GRID1 CBLN1 ZNF608 RMST CADM1 LINGO2 FAIM2 MTCH2 PRKN TNNI3K RABEP1 HIF1AN HSD17B12 EHBP1 RPTOR AGBL4 NEGR1 FHIT NRXN3 SLC39A8 TNKS
RARB PRKD1 SH2B1 FIGN SDCCAG8 POMC ETV5 GNAT2 MC4R PTBP2 MRPS33P4 TMEM18 NAV1 BABAM2 CADM2 UBE2E3 ERBB4 KLF9
